Gene list: GSE114013,GSE114014 0 V 4 ITRACONAZOLE HUMAN (part 2 of 2)
Species: Homo sapiens
Database: Enrichr library RummaGEO DrugPerturbations 2025
Study: GSE114013, GSE114014
Set type: genes differentially expressed after treatment with a drug or compound
Resource: https://rummageo.com/

Down-regulated or lower, continued:
BAMBI, BBIP1, BBS10, BBS7, BCAS2, BCAS3, BCAT1, BCDIN3D, BCKDHB, BCL11A, BCS1L, BEST1, BEX2, BIK, BIRC5, BLOC1S6, BLVRA, BLZF1, BMS1, BOLA2B, BOLA3, BRCA1, BRCA2, BRI3BP, BRMS1L,
BTBD10, BTF3L4, BTN3A3, BUB1B, BUB3, BUD13, BUD23, BUD31, BZW1, C11orf24, C11orf58, C11orf71, C11orf98, C19orf44, C1orf122, C1orf35, C1orf53, C2CD5, C5, C5orf15, C5orf24, C5orf34, C6orf62, C9orf152, CACHD1,
CALCOCO2, CALCR, CALM1, CAND2, CANT1, CAPN9, CAPZA1, CASK, CASP10, CASP5, CASP8, CBR4, CBX3, CCAR1, CCDC102B, CCDC112, CCDC124, CCDC14, CCDC171, CCDC18, CCDC191, CCDC196, CCDC34, CCDC57, CCDC66,
CCDC97, CCHCR1, CCL20, CCNH, CCPG1, CCT2, CD1D, CD99L2, CDC123, CDC16, CDC25C, CDC42BPB, CDC45, CDC5L, CDCA2, CDCA5, CDCA7, CDCA7L, CDCA8, CDK10, CDK16, CDK2, CDK4, CDK5RAP1, CDK5RAP2,
CDKL1, CDKN3, CELSR1, CEMIP, CENPE, CENPH, CENPK, CENPL, CENPN, CENPW, CEP104, CEP135, CEP164, CEP192, CEP295, CEP41, CEP57L1, CEP78, CEP89, CEP95, CERK, CES2, CETN2, CETN3, CFAP20DC,
CFAP36, CFAP92, CFAP97, CGGBP1, CHAC1, CHAC2, CHD1L, CHID1, CHLSN, CHMP1B, CHMP4B, CHN1, CHST15, CIAO2A, CIRBP, CISD2, CKAP2L, CLASP2, CLCN2, CLDN1, CLDN2, CMC1, CMKLR2, CMSS1, CNOT11,
CNOT6, CNOT9, CNPPD1, CNRIP1, CNTN4, CNTNAP2, CNTRL, CNTROB, COA1, COA7, COL16A1, COL4A1, COL9A1, COMMD10, COMMD2, COMMD3, COMMD7, COMP, COPS3, COPS7A, COQ2, COQ4, COQ5, COQ7, CORO1A,
COTL1, COX11, COX15, CPLX2, CPSF3, CPSF4, CRACR2A, CRACR2B, CRCP, CREB3L4, CRIPTO, CSNK1A1, CSNK1G1, CSPP1, CSTF2, CSTF2T, CSTF3, CTBP2, CTDSP2, CTDSPL2, CTNNBIP1, CTPS1, CWC15, CWC25, CXCL2,
CXXC4, CYB5R5, CYP20A1, CYP27B1, CYP2W1, CYP39A1, CZIB, DARS1, DARS2, DBN1, DBR1, DCAF17, DCBLD1, DCLRE1A, DCLRE1C, DCP1B, DCTN3, DDB2, DDIAS, DDX1, DDX39B, DDX46, DDX49, DDX56, DECR1,
DEK, DENND6A, DENR, DEPDC1B, DERA, DFFA, DGCR8, DGLUCY, DHFR2, DHRS2, DHX34, DIS3L, DKC1, DLGAP5, DLL1, DLL4, DMGDH, DMKN, DNAJA3, DNAJB11, DNAJC1, DNAJC10, DNAJC12, DNAJC15, DNAJC19,
DNAJC5, DNAJC9, DNM1L, DNMT3B, DNTTIP1, DNTTIP2, DOCK11, DPAGT1, DPCD, DPM1, DPP3, DPYSL2, DPYSL3, DRAP1, DRAXIN, DROSHA, DRP2, DTD1, DUS3L, DUS4L, DUSP10, DUSP12, DYNC1LI2, DYNLL2, DYNLT1,
EBNA1BP2, ECT2, EDEM1, EDF1, EDN1, EEF1B2, EEF1E1, EEF2KMT, EEPD1, EFCAB11, EGR1, EHBP1, EID1, EIF1AX, EIF2AK2, EIF2B1, EIF2B3, EIF2S2, EIF3C, EIF3J, EIF3K, EIF4A1, EIF4EBP1, EIF6, ELAPOR1,
ELAPOR2, ELAVL2, ELMOD2, ELMOD3, ELOVL6, ELP3, EMD, EME1, EMG1, EML1, ENOPH1, ENY2, EOGT, EOLA2, EPB41L2, EPC2, EPHA10, EPHB3, EPHB6, EPM2AIP1, EPRS1, EPS8L3, ERAP2, ERCC8, ERH,
ERI2, ERI3, ERICH2, ERLIN2, ERMARD, ERVMER34-1, ESRRB, ESRRG, ESYT1, ETAA1, ETV5, EWSR1, EXO1, EXOC6, EXOSC1, EXOSC2, EXOSC3, EXOSC8, EXTL2, EZH2, FA2H, FAAH2, FAF1, FAHD1, FAHD2A,
FAIM, FAM111A, FAM120AOS, FAM185A, FAM199X, FAM241A, FAM86B1, FANCC, FANCE, FANCF, FANCG, FANCI, FANCL, FAR1, FARSB, FBF1, FBL, FBXO5, FBXW7, FCF1, FCGBP, FCRLA, FER, FGF18, FGF19,
FHDC1, FHIT, FILIP1L, FIRRM, FKBP3, FKBP5, FKBP6, FKTN, FLRT1, FLYWCH2, FMC1-LUC7L2, FOXP1, FOXQ1, FPGT, FSAF1, FSD1L, FSIP2, FTO, FUT1, FUT3, FUT4, FXN, FYRD1, FZD10, FZD9,
G6PC3, GABPB2, GABRA2, GABRA3, GALNT1, GAP43, GARS1, GART, GASK1A, GCC2, GCFC2, GEMIN4, GFM1, GINS1, GK, GK5, GLRX2, GNAL, GNG4, GNRHR, GOLGA1, GOLGA3, GPAA1, GPALPP1, GPATCH2,
GPATCH4, GPR155, GPR179, GPR180, GPR39, GRB10, GRIK4, GSDMA, GSTCD, GTF2F2, GTF2H2C, GTF2H3, GTF2H4, GTF3A, GTF3C6, GTPBP10, GTPBP2, GZMB, H1-0, H2AJ, H2AZ1, H2AZ2, H3-3B, H3C7, HACD2,
HACE1, HADHB, HARS1, HAS2, HAS3, HAT1, HAUS1, HAUS5, HAUS6, HAX1, HELB, HEMK1, HES6, HGH1, HIBCH, HID1, HINT2, HIRIP3, HJURP, HLCS, HLTF, HMBS, HMGB1, HMGB2, HMGB3,
HMGN1, HMGN2, HMGN3, HMGN5, HNRNPA0, HNRNPA1, HNRNPA1L3, HNRNPA2B1, HNRNPA3, HNRNPD, HNRNPDL, HNRNPH1, HNRNPK, HNRNPM, HOMER1, HOXA3, HOXA6, HOXB3, HOXB9, HOXC6, HOXD9, HP1BP3, HPRT1, HSD17B10, HSD17B8,
HSPA14, HSPA9, HSPBP1, HYCC1, IARS1, IBA57, ICE2, IFRD2, IFT122, IFT27, IFT38, IFT56, IFT70A, IFT70B, IFT74, IFT80, IGDCC4, IGF2, IL17RD, IL21R, ILDR1, ILKAP, IMMT, IMPACT, ING3,
ING5, INKA2, INPP5K, INTS11, INTS14, INTS2, INTS3, IPO4, IQCC, IRAK1BP1, IRF1, ITFG2, ITGA2, ITPA, JRKL, KANSL1, KANSL2, KATNBL1, KBTBD8, KCTD18, KDELR2, KDM3B, KIAA1586, KIDINS220, KIF11,
KIF15, KIF18A, KIF18B, KIF22, KIF23, KIF24, KIF26A, KIF27, KIF4A, KIF9, KIFC1, KIT, KITLG, KLF10, KLF12, KLF13, KLHDC4, KLHL23, KLHL27, KLHL9, KLK11, KLK12, KNL1, KNOP1, KPNB1,
KRR1, KRT18, KRT19, KRTCAP2, L3MBTL3, LAMP3, LANCL1, LANCL2, LARP7, LCLAT1, LDAH, LDB2, LDHD, LDLRAD3, LEO1, LGR5, LMLN, LMNB1, LONP1, LPA, LRIG1, LRRC2, LRRC74A, LRRCC1, LRRIQ1,
LRSAM1, LRTM3, LSM4, LSM5, LSM8, LTF, LUC7L, LYPD6B, LYRM2, LYRM7, LYSMD4, MACC1, MACROH2A2, MAD2L2, MAGEA10, MAGED1, MAGED2, MAGOHB, MAGT1, MALL, MAMDC4, MANEA, MAP1B, MAPDA, MAPKAPK3,
MARS1, MBLAC2, MC1R, MCM10, MCM6, MCMDC2, MCOLN3, MCPH1, MCRS1, MCTS2, MEA1, MECOM, MED20, MED4, MED6, MED7, MEGF6, MELK, MEP1A, MEST, METTL1, METTL18, METTL22, METTL4, MFNG,
MGST1, MICAL1, MINDY4, MIPEP, MIS12, MKKS, MKS1, MKX, MLH1, MMACHC, MMGT1, MMP1, MMP11, MMS22L, MNX1, MOAP1, MOB4, MOCOS, MOCS2, MPHOSPH9, MPZ, MRFAP1, MRLN, MRM2, MRPL1,
MRPL11, MRPL13, MRPL16, MRPL21, MRPL30, MRPL35, MRPL40, MRPL46, MRPL47, MRPL48, MRPL50, MRPL51, MRPL52, MRPS10, MRPS16, MRPS17, MRPS21, MRPS23, MRPS33, MRPS35, MRRF, MRTO4, MSH2, MSH3, MSH5,
MSH6, MSI2, MT2A, MTCH2, MTHFD1, MTHFD1L, MTO1, MTPAP, MTRES1, MTREX, MUC5AC, MUTYH, MYADM, MYB, MYCBP, MYCL, MYCN, MYG1, MYH7B, MYO5A, MYOM3, NAA10, NADSYN1, NAE1, NAP1L4,
NARS1, NARS2, NASP, NBPF1, NCAPD2, NCAPG, NCAPH, NCBP1, NCKAP5, NDUFA5, NDUFA6, NDUFAF3, NDUFAF6, NEBL, NECTIN1, NEDD1, NEIL2, NELFE, NEMP1, NEU3, NFE2L2, NFYB, NGDN, NGEF, NHP2,
NHSL1, NIBAN1, NIF3L1, NIPSNAP3A, NIT1, NIT2, NKAPD1, NKIRAS2, NLRP4, NME1, NMNAT1, NMNAT3, NOLC1, NOM1, NONO, NOP14, NOP56, NOP58, NOSIP, NOXO1, NPAT, NPDC1, NPIPA9, NPRL2, NRXN3,
NSMCE1, NSMCE2, NSMCE3, NSMCE4A, NSUN5, NTHL1, NTSR1, NUB1, NUBPL, NUCKS1, NUDC, NUDT21, NUDT9, NUF2, NUP107, NUP188, NUP210, NUP35, NUP37, NUP43, NUP62, NUP88, NVL, NXT2, OARD1,
OCIAD1, ODF2, OFD1, OGFOD1, OGFRL1, OPHN1, OR2A1, OR4F17, ORAI3, ORC3, ORC4, ORC5, OSGEP, OTUD6B, OXNAD1, PA2G4, PAAF1, PABIR1, PABIR2, PAFAH1B1, PAICS, PAK1IP1, PARK7, PARN, PARP11,
PARP2, PAX7, PAXX, PBK, PBRM1, PBX1, PCBD2, PCF11, PCK2, PCLO, PCM1, PCNX2, PCSK5, PDAP1, PDCD6, PDCD7, PDE10A, PDHA1, PDLIM7, PDPK1, PDZD11, PECR, PES1, PEX11B, PEX11G,
PEX12, PEX5L, PFAS, PFDN1, PFDN6, PGAP2, PGBD4, PGGT1B, PHACTR4, PHB2, PHF10, PHF14, PHF20L1, PHF6, PHGDH, PHKB, PIGBOS1, PIGK, PIGM, PIGU, PIGW, PIN4, PIP4K2A, PITPNA, PIWIL1,
PKD1, PKMYT1, PKNOX1, PLA2G4E, PLCB1, PLCG1, PLEK2, PLEKHA2, PLEKHG1, PLP2, PLPP6, PLRG1, PLXNA2, PMEPA1, PMFBP1, PMP22, PMPCB, PMS1, PMS2, PMVK, PNISR, PNPLA4, POC1A, PODXL2, POLA2,
POLE3, POLI, POLK, POLR2G, POLR2I, POLR2L, POLR3B, POLR3C, POP5, POT1, POU2F1, PPDPF, PPFIBP1, PPID, PPIL1, PPIL2, PPIL6, PPOX, PPP1R12B, PPP2R2C, PPP4R3B, PPRC1, PPWD1, PRDM11, PRDX4,
PRDX5, PREPL, PRIM1, PRKD2, PRKG2, PRKRIP1, PRKX, PRMT5, PRMT6, PRMT9, PRNP, PROCA1, PRORP, PROSER3, PROX1, PRPF19, PRPF38A, PRPF40B, PRPF6, PRR13, PRR7, PRRX1, PRSS16, PSAT1, PSIP1,
PSMB7, PSMC3, PSMD12, PSMD14, PSMD4, PSMD6, PSMD8, PSME2, PSME3, PSME3IP1, PSMG1, PSPH, PSTPIP2, PTAR1, PTCD3, PTK7, PTPRD, PTRH1, PUS7L, PVR, PXK, PYCR2, PYGB, PYROXD1, QDPR,
QNG1, QRICH2, QTRT1, R3HDM1, R3HDM4, RAB10, RAB27A, RAB33B, RAB36, RAB37, RAB3D, RAB3GAP2, RAB3IP, RAB6A, RAB8A, RABEPK, RABL2B, RACGAP1, RAD23A, RAD51AP1, RAD54B, RALY, RAN, RANBP1, RANBP6,
RASIP1, RASSF8, RBAK-RBAKDN, RBL1, RBM10, RBM18, RBM25, RBM26, RBM28, RBM3, RBM5, RBM6, RBM8A, RBMX, RBX1, RCAN3, RCBTB2, RCC2, RCCD1, RDH13, RECQL5, REEP5, RER1, RET, REV3L,
REXO2, REXO5, RFC3, RFC4, RFC5, RFT1, RFX3, RFXAP, RGS5, RHNO1, RIOK1, RIOK2, RIOX2, RMDN1, RMI1, RMI2, RNASE6, RNASEH1, RNASEH2B, RNF103-CHMP3, RNF114, RNF187, RNF220, RNF26, RNF41,
RNFT1, RNLS, RNPS1, RPAP2, RPF1, RPGRIP1L, RPL39L, RPL7L1, RPN2, RPP30, RPRD1A, RPS19, RPS6KA2, RPS6KL1, RPUSD3, RRP15, RRS1, RSPH1, RTEL1, RTKN, RTN3, RUBCNL, RUMY2, RUNX1, RUVBL1,
RUVBL2, RYK, SACK1B, SAMD3, SARNP, SARS1, SASS6, SAXO6, SCAF1, SCAI, SCLT1, SCRT1, SDCCAG8, SDSL, SEC16B, SEC22A, SEC63, SEH1L, SEMA3A, SEMA4F, SENP6, SEPHS2, SEPTIN7, SERPINA7, SERPINB8,
SERPINF1, SESN1, SESN2, SF3A3, SFI1, SFR1, SFXN2, SGTB, SH2B3, SH3GL2, SH3TC2, SHMT2, SIAE, SIGMAR1, SIKE1, SIMC1, SIPA1L2, SKA1, SKIC3, SKIC8, SLC10A7, SLC11A1, SLC13A2, SLC16A9, SLC18B1,
SLC1A4, SLC22A3, SLC24A1, SLC25A12, SLC25A13, SLC25A14, SLC25A15, SLC25A21, SLC25A46, SLC29A1, SLC2A4, SLC2A4RG, SLC30A6, SLC31A1, SLC35A1, SLC38A3, SLC43A2, SLC44A3, SLC45A1, SLC6A20, SLC7A8, SLC8A1, SLF1, SLFN5, SLIRP,
SLIT3, SLX4IP, SMARCD2, SMC1A, SMC4, SMC5, SMC6, SMIM10L1, SMIM15, SMIM30, SMIM8, SNAPC4, SNAPC5, SND1, SNORC, SNRPC, SNRPD2, SNRPD3, SNRPE, SNTB1, SNX7, SORBS2, SORD, SPA17, SPAG1,
SPAG16, SPATA20, SPATA31H1, SPDL1, SPIN2B, SPIN3, SPINK1, SPMIP6, SPOUT1, SPPL2A, SPRED2, SPRR2D, SPTBN2, SPTLC3, SPTSSA, SRBD1, SREBF1, SRMS, SRP9, SRPRB, SRRM1, SRRM5, SRSF10, SRSF5, SRSF7,
SRSF8, SSB, SSBP1, SSRP1, SSTR5, ST6GAL2, ST6GALNAC1, ST7L, STAMBPL1, STARD7, STC2, STIMATE, STK17A, STMND1, STOML1, STX16, STX17, STX18, STXBP3, STYXL1, SUB1, SUGP1, SUMF2, SUMO1, SUPT16H,
SUPT20H, SURF1, SUSD3, SWSAP1, SYMPK, SYNCRIP, SYNE3, SYTL1, TACC3, TACO1, TADA2A, TAF1, TAF12, TAF15, TAF7, TAF9B, TANGO6, TAPT1, TARDBP, TARS1, TARS2, TASP1, TATDN3, TBC1D16, TBCB,
TCEA1, TCEA2, TCOF1, TENM2, TERF1, TES, TEX10, TFAM, TFB1M, TFCP2, TFCP2L1, TFDP2, TFF3, TGFBR1, TGIF2, TGM1, THAP12, THAP6, THBS3, THEM4, THEM5, THNSL1, THOC1, THOC7, THOP1,
THYN1, TIA1, TIGD1, TIGD4, TIMM21, TIMM23B, TIMM44, TIMM50, TIMM8A, TIMM8B, TIMMDC1, TIRAP, TLDC2, TMA7, TMCO1, TMEM138, TMEM141, TMEM14B, TMEM154, TMEM165, TMEM168, TMEM184C, TMEM203, TMEM209, TMEM218,
TMEM237, TMEM254, TMEM260, TMEM267, TMEM67, TMPO, TMX2, TMX4, TNFAIP8L2-SCNM1, TNFSF13, TOGARAM1, TOR3A, TP53, TP53RK, TPD52L2, TPM3, TPM4, TPP2, TPR, TPRG1, TPTE, TPX2, TRA2A, TRA2B, TRAF1,
TRAF5, TRAIP, TRAPPC2, TRAPPC4, TRAPPC6A, TRIB3, TRIM24, TRIM25, TRIM44, TRIM47, TRIM65, TRIM66, TRIQK, TRIT1, TRMO, TRMT10B, TRMT10C, TRMT13, TRMT5, TRMU, TRNT1, TRPM2, TRPM5, TRPV3, TSEN15,
TSLIG2, TSNARE1, TSNAX, TSPEAR, TSPYL4, TSTD2, TTC1, TTC19, TTC23L, TTC31, TTC8, TTI1, TUBA1A, TUBA1B, TUBB2B, TUBB3, TUBB4B, TUBE1, TUBGCP3, TUBGCP5, TUG1, TUSC1, TWF2, TXNDC15, TXNDC17,
TYW2, U2AF1, U2SURP, UACA, UBA5, UBE2A, UBE2E1, UBE2G2, UBE2I, UBE2N, UBE2T, UBE4A, UBIAD1, UBLCP1, UBR7, UBXN11, UCHL3, UCHL5, UCK2, UFM1, UMODL1, UMPS, UNC93A, USP1, USP15,
USP40, USP45, USP48, USP5, UTP11, UTP14A, UTP18, UTP3, VAPB, VBP1, VCF2, VEZF1, VEZT, VGF, VHL, VILL, VIPAS39, VKORC1L1, VLDLR, VPS11, VPS13B, VPS29, VPS36, VPS52, VSNL1,
VWA2, WARS1, WASHC3, WDCP, WDFY2, WDHD1, WDR11, WDR18, WDR31, WDR35, WDR43, WDR48, WDR5B, WDR70, WDR73, WDR74, WDR77, WHR1, WIF1, WNT5B, WRN, WSB1, XNDC1N, XPA, XPNPEP3,
XRCC2, XRCC5, XRCC6, YARS1, YIF1A, YIPF4, YJU2, YTHDC2, YWHAQ, ZBED5, ZBED8L, ZBTB21, ZBTB35, ZBTB8A, ZC3H14, ZCCHC10, ZCCHC3, ZCCHC8, ZDHHC11B, ZDHHC23, ZFP14, ZFP3, ZFP62, ZIC1, ZKSCAN5,
ZNF100, ZNF112, ZNF12, ZNF124, ZNF146, ZNF160, ZNF17, ZNF181, ZNF212, ZNF22, ZNF226, ZNF227, ZNF239, ZNF248, ZNF253, ZNF256, ZNF260, ZNF266, ZNF268, ZNF274, ZNF276, ZNF280C, ZNF302, ZNF33A, ZNF345,
ZNF37A, ZNF385C, ZNF397, ZNF416, ZNF429, ZNF431, ZNF438, ZNF441, ZNF461, ZNF470, ZNF473, ZNF480, ZNF496, ZNF501, ZNF502, ZNF506, ZNF528, ZNF529, ZNF530, ZNF543, ZNF544, ZNF548, ZNF551, ZNF557, ZNF559,
ZNF566, ZNF583, ZNF587, ZNF587B, ZNF594, ZNF605, ZNF613, ZNF614, ZNF615, ZNF621, ZNF623, ZNF627, ZNF630, ZNF638, ZNF641, ZNF644, ZNF649, ZNF669, ZNF670, ZNF678, ZNF708, ZNF711, ZNF717, ZNF736, ZNF738,
ZNF749, ZNF75D, ZNF761, ZNF765, ZNF770, ZNF772, ZNF773, ZNF791, ZNF8, ZNF830, ZNF839, ZNF84, ZNF850, ZNF875, ZNF891, ZNF91, ZNF93, ZRANB2, ZRANB3, ZSCAN12, ZSCAN16, ZSCAN22, ZSWIM1, ZW10, ZWILCH,
ZXDA
